LJP006 MDAMB231 3H-JW-7-24-1-10
Homo sapiens, Enrichr library LINCS L1000 Chem Pert

Set type: genes differentially expressed after treatment with a drug or compound
Resource: https://clue.io/

Up-regulated or higher (90):
- NR4A3 (nuclear receptor subfamily 4 group A member 3)
- NPC1 (NPC intracellular cholesterol transporter 1)
- STX1A (syntaxin 1A)
- NR4A1 (nuclear receptor subfamily 4 group A member 1)
- GADD45A (growth arrest and DNA damage inducible alpha)
- DUSP1 (dual specificity phosphatase 1)
- HNRNPD (heterogeneous nuclear ribonucleoprotein D)
- CCNL1 (cyclin L1)
- CSF2RB (colony stimulating factor 2 receptor subunit beta)
- TIPARP (TCDD inducible poly(ADP-ribose) polymerase)
- PKD1P1 (polycystin 1, transient receptor potential channel interacting pseudogene 1)
- MAFF (MAF bZIP transcription factor F)
- RPS4Y1 (ribosomal protein S4 Y-linked 1)
- NOTCH2NLA (notch 2 N-terminal like A)
- CXCL3 (C-X-C motif chemokine ligand 3)
- RPL17 (ribosomal protein L17)
- SQLE (squalene epoxidase)
- BTG2 (BTG anti-proliferation factor 2)
- CDKN1A (cyclin dependent kinase inhibitor 1A)
- INSIG1 (insulin induced gene 1)
- AGL (amylo-alpha-1,6-glucosidase and 4-alpha-glucanotransferase)
- HMOX1 (heme oxygenase 1)
- DDIT4 (DNA damage inducible transcript 4)
- PRUNE2 (prune homolog 2 with BCH domain)
- ID1 (inhibitor of DNA binding 1)
- LDLR (low density lipoprotein receptor)
- NACA (nascent polypeptide associated complex subunit alpha)
- RSRP1 (arginine and serine rich protein 1)
- ESR1 (estrogen receptor 1)
- CHEK2 (checkpoint kinase 2)
- NEAT1 (nuclear paraspeckle assembly transcript 1)
- SRSF7 (serine and arginine rich splicing factor 7)
- CXCL5 (C-X-C motif chemokine ligand 5)
- SLC2A3 (solute carrier family 2 member 3)
- NAMPT (nicotinamide phosphoribosyltransferase)
- FADS1 (fatty acid desaturase 1)
- CXCL2 (C-X-C motif chemokine ligand 2)
- RARRES1 (retinoic acid receptor responder 1)
- TFPI2 (tissue factor pathway inhibitor 2)
- BHLHE40 (basic helix-loop-helix family member e40)
- SERPING1 (serpin family G member 1)
- FOSB (FosB proto-oncogene, AP-1 transcription factor subunit)
- WSB1 (WD repeat and SOCS box containing 1)
- HMGCS1 (3-hydroxy-3-methylglutaryl-CoA synthase 1)
- ATF4 (activating transcription factor 4)
- AHNAK2 (AHNAK nucleoprotein 2)
- CES2 (carboxylesterase 2)
- KLF4 (KLF transcription factor 4)
- BCL3 (BCL3 transcription coactivator)
- SCD (stearoyl-CoA desaturase)
- NEB (nebulin)
- CYP1B1 (cytochrome P450 family 1 subfamily B member 1)
- CYP3A5 (cytochrome P450 family 3 subfamily A member 5)
- ADAMTS1 (ADAM metallopeptidase with thrombospondin type 1 motif 1)
- IL6 (interleukin 6)
- GLDC (glycine decarboxylase)
- RGS2 (regulator of G protein signaling 2)
- IER3 (immediate early response 3)
- JUND (JunD proto-oncogene, AP-1 transcription factor subunit)
- SIK1 (salt inducible kinase 1)
- NFIL3 (nuclear factor, interleukin 3 regulated)
- IL1R1 (interleukin 1 receptor type 1)
- ADH1B (alcohol dehydrogenase 1B (class I), beta polypeptide)
- CXCL8 (C-X-C motif chemokine ligand 8)
- ARL4C (ARF like GTPase 4C)
- JUNB (JunB proto-oncogene, AP-1 transcription factor subunit)
- LGALS4 (galectin 4)
- ANPEP (alanyl aminopeptidase, membrane)
- PTGIS (prostaglandin I2 synthase)
- ZFP36 (ZFP36 zinc finger CCCH-type)
- DUSP5 (dual specificity phosphatase 5)
- MAST2 (microtubule associated serine/threonine kinase 2)
- NR4A2 (nuclear receptor subfamily 4 group A member 2)
- ACKR3 (atypical chemokine receptor 3)
- TSC22D3 (TSC22 domain family member 3)
- VEGFA (vascular endothelial growth factor A)
- DUSP4 (dual specificity phosphatase 4)
- ATF3 (activating transcription factor 3)
- ZNF331 (zinc finger protein 331)
- TNFAIP3 (TNF alpha induced protein 3)
- DMTF1 (cyclin D binding myb like transcription factor 1)
- KHDC4 (KH domain containing 4, pre-mRNA splicing factor)
- GADD45B (growth arrest and DNA damage inducible beta)
- HNRNPDL (heterogeneous nuclear ribonucleoprotein D like)
- ADM (adrenomedullin)
- TNFAIP2 (TNF alpha induced protein 2)
- TSPAN8 (tetraspanin 8)
- LAMA3 (laminin subunit alpha 3)
- NFKBIA (NFKB inhibitor alpha)
- HDGFL3 (HDGF like 3)

Down-regulated or lower (81):
CHN1 TARP CTSG ALOX5AP S100A8 S100A7 MUC1 ANXA3 DLK1 CDK5R1 ARHGDIB ADRB2 F2R LMO2 BBX DKK3 ACTN1 TRIM2 DKK1 MBP NEBL SPARC RCAN1 CLDN8 EGFR
S100A9 FSCN1 MS4A3 RHOBTB3 KRT23 IFI44 RRS1 CADM1 RNASE3 MNDA COL1A1 SERTAD2 MXRA7 PFN2 CD24 CSTA NEDD9 LGALS3BP PAM COL11A1 CCN1 CDC42EP3 SORL1 CSRP2 CCN2
TSPAN13 TCN1 GPM6B TNFRSF12A TF ZBTB18 CA2 SYNGR1 VGLL4 RNASE2 PLAC8 CHI3L1 LTF CNN3 FABP7 BEX1 FUT4 AZU1 WLS CEACAM6 LAPTM5 TIMP3 CD99 SOX11 SORT1
CALML5 S100P SOX9 IGL ELANE ALCAM
